LJP005 HA1E 24H-dasatinib-0.04
Homo sapiens, Enrichr library LINCS L1000 Chem Pert

Set type: genes differentially expressed after treatment with a drug or compound
Resource: https://clue.io/

Up-regulated or higher (39):
ABCA1, ACTG2, AKR1C2, AKR1C3, AMIGO2, AUTS2, BST2, CASP1, CCNF, CDKN1A, CDKN1B, CEBPD, CHI3L1, CSRP1, CTSH, EFEMP1, FBLN1, GJA1, HOOK2, HPGD, ID1, IFI44L, IFITM1, KRT17, LIMCH1,
LY6E, MYH11, MYLK, NR3C1, OAS1, PDXK, PLD3, SLPI, SYNM, TCEA2, TFPI2, TMEM47, TNFSF10, VAMP8

Down-regulated or lower (32):
SLC26A2, DDX21, INSIG1, MSMB, HMGCR, CYP51A1, OAT, EEF1A2, CNIH4, CDK6, MSMO1, SDC2, DHCR7, TFF3, SQLE, EXPH5, TNFAIP6, COQ8A, IGFBP3, HMGCS1, MAP7, ADAM12, SORD, LTF, LDLR,
TUBB2A, STK10, ANPEP, EGF, SATB1, CKB, SYBU
